# CPC014 A375 6H-BRD-A77467113-10.0

Organism: Homo sapiens
Source: Enrichr library LINCS L1000 Chem Pert
Set type: genes differentially expressed after treatment with a drug or compound
Resource: https://clue.io/

Up-regulated or higher (60):
NPAS1, JPT2, ESR1, LAMB4, CDH3, NOSIP, HEMK1, ABHD2, GPR22, C11orf71, ITGBL1, APOE, RARB, KIRREL1, UTP25, DPT, NPBWR2, PRCP, PHGDH, PMP22, IL16, HLF, ADRA1A, COPZ2, SLC26A1,
PNLIPRP2, MNAT1, EZH2, HOMER2, FAIM, MRPL24, REEP5, AQP1, DNASE1L1, ITGB3, UTP14A, ATP6V0E1, HSP90B1, FN1, AURKA, UBQLN2, HDGFL3, AP1M2, LAP3, BIN2, TMT1A, BBS4, EPS8, TCERG1, HAUS5,
GBE1, NOTCH1, TAF4, SMNDC1, NR2F6, BCLAF1, HLTF, HEBP1, DCAF11, CCDC59

Down-regulated or lower (14):
- CLUL1 (clusterin like 1)
- ASAP3 (ArfGAP with SH3 domain, ankyrin repeat and PH domain 3)
- CARMIL1 (capping protein regulator and myosin 1 linker 1)
- LSR (lipolysis stimulated lipoprotein receptor)
- NRIP1 (nuclear receptor interacting protein 1)
- ASS1 (argininosuccinate synthase 1)
- DAXX (death domain associated protein)
- STAT5B (signal transducer and activator of transcription 5B)
- KDSR (3-ketodihydrosphingosine reductase)
- CES3 (carboxylesterase 3)
- BCAT1 (branched chain amino acid transaminase 1)
- BAD (BCL2 associated agonist of cell death)
- ATP6V0C (ATPase H+ transporting V0 subunit c)
- DUSP4 (dual specificity phosphatase 4)
